# ZNF442

Organism: Homo sapiens
Source: CM4AI KOLF21J CRISPRi Gene Perturbation Atlas, Harmonizome

Up-regulated genes (246):
ABCB7 ABCG8 ABTB1 ACKR1 ACSM5 ADAM2 ADAM32 ALDH8A1 ALG11 ANKRD13D AP3B1 APOBEC3G ARG1 ARID5A ARR3 ASMT ATOSB BCO2 BNC1 C18orf63 C1QL3 C20orf204 C2CD4D C4BPA C8orf89
C9orf57 CACNA1B CALCA CAMSAP2 CBX8 CCAR2 CCNB3 CCR3 CD160 CD1D CD6 CEBPA CFAP45 CFAP47 CHADL CHD4 CHEK2 CIMAP1B CLCF1 CLEC18A CNTFR COLEC12 COX15 CPB1 CRHR1
CRIP2 CROCC CTXND1 CXCL16 CYB5D2 CYP2C19 DCK DCP1A DOC2B DZIP1L EDAR ENDOU ENDOV FBXO24 FGF10 FGF9 FKBP7 FNDC5 FNDC8 FOXP3 FPR1 FRMPD2 FZD2 GAB3 GABRD
GATA4 GATAD2A GCNT3 GCSAM GDPD4 GFI1B GLUD2 GMFG GNA15 GOLGA6L4 GPR149 GPS2 GSDMA GSDMB GUCD1 HAPLN2 HEATR3 HLX HNF4A IER5L IGFN1 IL1B IL34 ITGAM KCNA2
KCNJ8 KCNK10 KLK5 KRT15 KRT222 KRT86 LANCL3 LBX2 LDHC LHX6 LOC124906010 LONRF2 LORICRIN LRTM3 LTBP2 LY6L LYPD2 LYPD5 MAB21L2 MAB21L3 MADCAM1 MAGED4 MEI1 MEPE MMP12
MPP4 MS4A12 MSANTD1 MYCL MYH7 MYL10 NAP1L5 NHLH1 NIBAN3 NKX2-2 NMNAT1 NPNT NPR3 NSMCE4A NTRK1 NUDT21 NUTM2A NXPH3 OAZ2 OOSP1 OR2A1 OR6B3 OR8J1 OXT P2RX3
P2RY6 PCDH8 PCDHA1 PEAR1 PENK PIK3R6 PLPP4 PNLIPRP2 PPY PRAM1 PRG3 PRKAR1B PRRT1B PRTN3 PSMB7 PTH1R PTPN13 RAD21L1 RAD51AP2 RAI2 RANBP3L RASSF6 RAVER2 RIGI RLBP1
RNF130 RP1 SAMD5 SCN11A SCN8A SEC61A1 SERPINB3 SFTA2 SFTPD SHOX2 SIDT1 SIGLEC15 SIX2 SLC12A3 SLC25A36 SLC26A9 SLC45A2 SLC5A7 SMAD5 SMPD2 SOWAHB SOWAHD SPATA9 SPDYC SPHK1
SPINT4 SPRN SPTBN4 STING1 STRC SULT1C4 SYTL5 TAOK1 TBX10 TENT2 THRSP TLE6 TMEM17 TMEM184A TMEM255A TMEM276-ZFTRAF1 TMEM86B TNFRSF13B TNFSF13 TNPO3 TP53RK TRIML1 TRPV3 TTBK2 TYR
VSTM1 VSTM2A VSX1 VWA3B WFDC13 YPEL4 ZACN ZBTB16 ZBTB41 ZEB1 ZFYVE27 ZKSCAN1 ZNF285 ZNF345 ZNF432 ZNF449 ZNF534 ZNF630 ZNF777 ZNF98 ZPLD1
